CP21R7_SW 1088
Homo sapiens, Harmonizome dataset Tahoe Therapeutics Tahoe 100M Perturbation Atlas

CP21R7 perturbation in SW 1088 cell line (Tahoe Therapeutics)

Set type: drug perturbation
Association: gene-drug perturbation associations by differential expression of gene following drug perturbation
Measurement: gene expression by RNA-seq

Increased expression (100):
IGFBP3 MT2A FTH1 VEGFA IL6 ERRFI1 NDRG1 FAM13A HSP90AA1 ARRDC3 TRA2A MAP1B PKM KYNU FNDC3B AKAP12 ITGA2 LDHA ZNF395 ELL2 HYCC1 STC1 MATR3 MSN SRRM2
HSP90AB1 CD44 DSCAM CAPZA2 ITGA3 ATP2B1 MYH9 FOSL1 RND3 ZNF292 EEF2 GSE1 LOC112694756 FXR1 RPS4X MICAL2 NAMPT RIOK3 WDR43 TNIP1 SCAF8 TLN1 SLC41A2 CCDC14 GBE1
TANK METTL15 ANTXR2 NR3C1 PDE4D SOD2 ECE1 AP1G1 PCBP2 SEM1 SREK1 NBAS DNAJC5 MYO10 TIMP1 SH3RF3 PRELID2 ZNF451 BMERB1 GMDS L1CAM POTEF RNF24 AKAP9 RPL3
DEPP1 SLC4A7 CDC27 BRD2 PHLDA1 PRRC2C ANXA5 PTPRA HIVEP2 UACA ITPR3 HPS3 ZNF148 HIF1A LGALS3 LRRFIP1 TNS3 PPP1R15A VEGFC POLR2A OAF RAB8B NFKBIA TTYH3 CBX3

Decreased expression (100):
TGFBI COL1A1 HSPA5 COL1A2 HLA-B LOX GAPDH SPARC HLA-C FN1 PSD3 VIM CAVIN1 TPT1 TIMP3 P4HA2 TMSB10 TPM4 COL3A1 COL6A1 HSP90B1 CALU LGALS1 ZC3HAV1 COL6A3
TMEM158 CALR B2M CDH13 AHNAK PDIA4 GNAS JMJD1C TRPC4AP PTMA FKBP10 TMEM263 BIRC6 COL6A2 ANKRD11 WSB1 RRBP1 YWHAB EXT1 RPL34 ZFAND3 GCC2 AUTS2 S100A10 SLC38A2
DKK3 SIL1 PGK1 RPS13 TNNC1 HNRNPD CDK12 VDAC1 RPS23 COPB1 BRAF SPDYA ANKIB1 TMEM41B PLCB4 EGFR NUP98 RPS29 OXR1 SEC24D LUC7L3 DSTN CAPN2 PACS1 ENO2
TMED9 RPS24 CDK6 PDIA5 MMP14 TNPO1 KIF1B ERBIN CANX PLOD2 SAR1A PTP4A2 ATG7 PRKCA CTSB SLIT2 FBXO11 FLOT1 DMXL1 RPL37A ZBTB38 GPR173 EDIL3 CKAP4 UBE2E2
